Organism: Homo sapiens
Source: Harmonizome dataset LINCS L1000 CMAP Chemical Perturbation Consensus Signatures
Set type: small molecule perturbation
Association: gene-small molecule associations by differential expression of gene following small molecule perturbation
Measurement: gene expression by L1000 assay

Increased expression (298):
WDR59, FNBP4, STX16, BLTP1, EP400, NKTR, SNX1, HERC2, TMEM50A, ENGASE, SPG7, CSAD, JAK1, ARHGEF7, USP9X, TUT4, THOC2, PHKA2, MLXIP, SRPK1, MCM2, SFSWAP, SYNRG, HNRNPA1, CTSL,
TPR, SECISBP2L, SMARCC2, PPFIA1, LONP2, BTN2A1, MYO9A, BTAF1, RAPGEF2, ZFC3H1, PNN, MON2, MED14, FRYL, PKD1P1, ZCCHC14, ZNF767P, UBR4, CALCOCO1, PIKFYVE, NCOA6, RCOR1, MED23, HELZ, ATRX,
MBD4, XPC, GOLGA8A, EP300, ADAMTS9, NPIPA1, PRP4K, TASOR2, HECTD4, ZC3H11A, ANKRD11, PATJ, PNISR, PGRMC1, ARFGEF1, DIP2C, ZNF281, UPF3A, PHF3, NLRP1, GOLGB1, CUL4B, ARHGAP17, ESYT1, SETD5,
SEMA4D, IGF2R, SNTB2, ALG13, YEATS2, RNF4, ANKRD17, SMARCA2, TJP1, RBM5, ERCC5, EBLN2, VPS13C, USP47, CHD4, HERC1, RERE, GOLGA4, GGNBP2, WWC3, GOLGA8H, LMF1, SRSF11, CYLC1, TXNRD1,
FNBP1L, ZC3HAV1, PLCH1, ICMT, ZMYND8, SMC3, HNRNPDL, NOTCH2NLA, NBPF10, GSDMB, OFD1, SPG11, ATG14, GORASP1, PRRC2C, NT5E, FSCN1, DAB2, ZSWIM8, CPT1A, DOCK9, DNMT1, NEK9, POLR1HASP, PHC1,
NASP, NPHP4, PHKB, WDR44, KDSR, LRP12, HMBOX1, FAT1, CNOT1, DST, ACAD8, RBM41, GARRE1, DDX5, GSE1, MCM3AP, EIF6, AFF1, KMT2A, ZDHHC11, TRANK1, SON, MAGED1, USP24, PDXDC1,
MMP16, SETD1B, ARGLU1, BTBD18, CPEB1, PUM1, TMEM131, YLPM1, EVC, KTN1, GOLGA6A, USO1, SLC6A16, ACAP2, MTM1, LPIN2, PKD2, CDK13, ABCD4, VPS13B, SUGP2, KDM6A, USP32P2, CDK2, LARP4B,
NUP205, EPB41L2, DLG3, CALCOCO2, KLHL3, CUL9, CLK2, CDK5RAP3, PDHA1, LRCH3, PHIP, YTHDC2, PLCXD1, LUC7L3, ANKS1A, VPS9D1, SLTM, ZNF217, LTN1, ATAD2B, PLCB4, CCNT2, LRBA, HMGXB3, WDR19,
POLR2J4, BPTF, ZNF23, RUFY2, RBL2, SLC16A4, PABPC1, METTL3, LGR4, EDRF1, ATXN7, ZNF862, UPF3B, RBPJ, SLC25A5, AVIL, CBX5, DMTF1, ANKRD10, ZMIZ1, RPA1, TSC2, NEMF, KDM4C, KAT6A,
GABBR1, RBM26, LRP1, ANKRA2, PIGG, AHCYL1, KATNIP, ACIN1, CELF1, NFS1, WDFY3, RBBP6, MSN, TOP2B, RHBDF1, DYNC1H1, CBX1, LOC155060, IFFO1, EIF4A2, RSRP1, MDN1, KIF13A, MAN2A1, PGRMC2,
APPBP2, DDX24, RNMT, RAC1, AVL9, ZNF654, TCERG1, ATM, KDM7A, GCC2, CROCCP2, GRB7, ERCC3, RNF44, API5, ZNF75D, KANK2, GPATCH8, LBH, ABCG1, POU2F1, SAFB2, SMURF1, FHIP2B, PABPC3,
ELMO2, GLG1, PIK3R4, REST, KNTC1, MBNL1, VCL, GON4L, ZNF609, ENAH, TUG1, DHX9, JMJD1C, C2CD3, XPO6, NSUN5P1, TNKS, CENPF, APOOL, TMBIM6, TNS1, BMS1, GNB5

Decreased expression (370):
ABHD8, SDHAF1, ZNF576, C12orf43, LST1, ELP5, SZRD1, EXOSC5, UBE2M, CRYBB3, NCS1, PRDM8, HOXA6, TSLIG2, SURF2, CRADD, TMEM209, GET3, PRMT1, TUSC2, SPOUT1, ABO, GPR135, ZNF79, KCNS1,
BCL7C, ATP2B3, NOL12, PIAS2, GLRA2, URM1, EMC6, DRG2, DPM2, CDX4, RNF25, SCNN1D, CALY, NXT1, FOXL1, SNN, BORCS8, RABEPK, GRIN1, TACO1, POLR2D, NABP2, ZNF35, TOLLIP, MRPS18A,
WNT8B, FFAR3, EYA4, NCAPH2, LLGL1, PRR34, PNO1, C19orf53, CREB3, SGCA, CHPF, DTYMK, MYL11, NHP2, SPIDR, SSNA1, SNTG2, FGF6, UBE2NL, SOX21, PKD2L1, ZNF428, NELL1, PRDM16, MAP3K10,
RBFOX1, CLPB, ANKRD2, HP1BP3, FKBP8, PHKG1, CBX2, ZBTB32, ACOT8, HTR5A, YY1, LSM4, SNRNP40, PRRG2, TNP1, RNASEH2A, TMEM160, ONECUT2, SCNM1, PPP1R37, SLC1A7, MYH6, CAV3, PITX3, GTF3C4,
CINP, PCGF1, AIF1, APOBEC2, NOS1, HAAO, HOXD12, MAL, KLK15, DOLPP1, VWA7, ENSA, RSL1D1, SNRPD2, RBMS3, CDKN2B, BNIP1, MRPL52, ITGAE, MTHFR, POMC, MRPL24, RYR1, ERI3, MAPRE3,
GTF3A, THAP3, CRYGC, LYL1, ARFRP1, CENPO, TNNT3, HIRIP3, HES2, TEF, NKX2-8, LHX5, AP5S1, KLK14, RFX2, GADD45GIP1, CHRNB1, IKZF4, RAB30, EFNA2, DBP, LFNG, MECR, DNAJB5, COX10,
DDX31, CACNA1S, PRKCG, NTN1, EMC9, ZMAT4, PYY2, MRTO4, SIVA1, ADRA2B, CCK, MAP3K19, STX10, MED6, FBXO40, CWF19L1, APBA1, SLC13A2, P2RX2, RBBP9, TMEM59L, GRWD1, MED31, UROS, NHEJ1,
GPX1, NPAS1, HOXC8, GJD2, COA7, RFC2, BIRC5, TUB, MPDU1, AP4M1, SSTR5, LRIT1, VAMP5, RAD51B, FARS2, RPL3L, NEURL1, TIMM10, DDN, MAPKAP1, SIX3, PAK4, IFNGR2, MGMT, DNASE2,
HGH1, NCF4, CACNA1F, MBD3, ZBTB7B, GNRH2, GOLT1B, CPNE6, LILRP2, TIPIN, LMX1B, ATP1A3, ANAPC15, FZD9, KLHL1, PYCR3, SLC13A4, HOXA7, HUS1, SPRR1A, MAPK8IP2, LYRM4, SH3BGR, ZNF771, PAX1,
RWDD1, MRPL2, ZFPL1, DLEU1, RNASEH2B, ISOC2, ATXN7L1, ZNF787, SYT5, CSTA, S100G, CRLF1, CHRNB2, MRPL41, SNRPB, GEMIN6, STMN3, MAPK4, ALDH1B1, TAF6L, TULP1, DNAJC15, ZMAT5, GDF2, FGF21,
GFER, SPRR2B, CCDC88C, GZMM, CCL25, COX16, ATF7, PRAMEF11, NUDT15, GEMIN7, LLPH, USP5, POU3F3, POU6F2, PI3, NFKBIB, AIMP2, HSPB6, GABRA1, GID8, RAB3IL1, GET1, SNCB, GDAP1, HS1BP3,
NUBP2, GSDMD, ACOT9, POLE3, MRPL23, H2AC18, PTGES, ANGPT4, SIGLEC5, CCDC59, KLHDC3, MRPL44, MOCS3, DISC1, SDC1, MMP17, ATP5MC1, TIMM8B, RPAIN, IRF2BP1, CFAP410, DDA1, CCAR2, PLA2G2E, PDCD1,
FOXN3-AS2, AKIP1, TSSC4, CYC1, ARK2N, WDR41, PAFAH1B2, MBL1P, NUDT3, ADRB2, COPE, PTPA, RPIA, PFDN6, LILRB1, MYF6, PSORS1C2, TOMM22, EDF1, PAM16, LSM2, NDUFA2, CEND1, TUBD1, NME6,
FZR1, SLC50A1, RPH3A, DHODH, RAC3, BSG, ZNF324B, YIPF2, DCAKD, IL36A, ALG5, DGCR6L, WDR25, PCDHGA1, FZD8, ZFTRAF1, GAMT, POLR2I, CALM3, HS6ST1, BTNL8, RPL35, DDX51, ATOH1, MCAT,
EDC3, FGF22, ADRB1, TIMM50, GJA8, ZNF544, CDCA3, TFPT, ATPAF2, MED28, HEYL, CLN5, POLR2J2, PDE7B, HTR3B, TBX10, MRPS7, SLITRK5, CHRND, SELENOW

Gene list: BRD-K30643363
